sirolimus rattus norvegicus gpl6247 gse35048 chdir
Rattus norvegicus, Enrichr library Drug Perturbations from GEO 2014

Study: GSE35048
Set type: genes differentially expressed after treatment with a drug or compound
Resource: http://www.ncbi.nlm.nih.gov/geo/

Up-regulated or higher (521):
Fuca1, Umps, Rrm2, Nipsnap1, Nat8, Me1, Or2f2, Cyp1a1, Hpgd, Igf2r, Glrx, Prr11, Retsat, Acsm3, Atp1a2, Slfn3, Itgbl1, Clybl, Uqcr10, Gsta6, Slc6a6, Tstd3, Ifi27, Tyrobp, Garnl3,
Cyp2j4, Tasl, Ecrg4, Ube2c, Fuca2, Ndfip2, Ift70b, Laptm5, Clcn5, Atp6v1e1, Slc6a8, Top2a, Mospd1, Ifi47, Or12d13, Icos, Asl, Pycard, Fads2, Maob, Kyat3, Kif20a, Slc7a9, Stap1, Prc1,
Atp5mk, Atp6v0d2, Fabp4, Gatm, H2ac25, Nupr1, Gabrp, Usp18, Pparg, Ifgga2l1, Vldlr, Xcl1, Acaca, Gpx3, Gpx8, Eif1b, Folh1, Dram2, Cenpw, Gpr65, Slc22a25, Acsl1, Ly49si1l1, Suclg1, Rpl22l1,
Plek, Apobec1, Rps3l1, Fcer1g, Zbed3, Nabp1, Hbb-b1, Kcnn2, Trim69, Lactb2, Bex1, Klk1c9, Scg5, Tmsb4x, Mpc1, Sat2, Cd28, Mcm6, Tpp1, Fkbp3, Gsto1, Cxcl13, Pdia6, Tsx, Cmc1,
Mrpl50, Mybpc2, Snx6, Dusp7, Cd68, Ptcd3, RT1-Da, Oas1b, Cyp2e1, Rab3b, Fabp3, Aurkb, Atp5f1e, Tmem37, Kif4a, Dmrtc1c1, Plpbp, Mtmr6, Mis18bp1, Map1lc3b, Cd55, Aox1, Tfpi, Tango2, Ca3,
Minpp1, Glipr1, Mnda, Vcan, Sec11c, Maoa, C3ar1, Rab5if, Slc7a12, Ca14, Sema3a, Tmem126b, Cytip, KLRA7, Gask1b, Hspa4l, Ifit1, Stmn1, Ect2, Retreg1, Mpeg1, Abracl, Nrep, Mx2, Kif23,
Khdrbs3, Apcs, Racgap1, P2ry1, Agpat5, Ms4a6b, Rnase4, Ptgr1, Zdhhc15, Ly96, Ccnb2, Sub1, Pf4, Glmp, Mrpl13, Glb1, Npl, Cdkl2, Dctd, Hba-a2, Cyp4a1, Clec4a3, Trim59, Apoe, Klk1c10,
Klk1, Phf11, Ntf3, Tas2r124, C1qa, Casp4, RGD1309362, Cotl1, Acsm5, C1qc, Angpt1, Ak2, Acsf2, Ly49si1, Rasa2, Klra1, Mx1, Por, Vsig1, Akap19, Dut, Ctsb, Bub1b, Ugdh, E2f5,
Ammecr1, Arxes1, Fads1, Tmsb10, Ndufa1, Cyp51, Ucp2, Gpr183, Pcna, Abhd17b, Mtarc2, Plk1, Tmem97, Wdr64, Clxn, Ttk, Cd53, Plbd1, Abhd3, Ifi44, Sc5d, Cd7, Cd3g, Pmch,
Azgp1, Ube2t, Slc17a2, Steap1, Mtch2, Cxcl10, RT1-M3-1, Dgkg, Gmnn, Nefm, Cthrc1, Rnf138, Or2t1, Prdx4, Hormad1, Slc26a4, Spink1, Elocl1, Olfml3, Cox7a2, Stra6, LOC500013, Ifi27l2a, Angptl2, Ciart,
Slc5a12, Zfp354a, Lsm5, Clrn3, Psph, Ccnb1, Abhd17c, Ifi30, Sec61b, Fbxo5, Acot1, Zfyve21, Adipoq, Cd3d, Echdc1, Cd36, Selenos, Hmox1, Crtap, Fastkd2, Itgb3bp, Ccr2, Prtfdc1, Zp2, Tspan6,
Mipep, Cfh, Ca5b, Oat, Clec4a1, Slc16a1, Gnat3, Gpr34, Jchain, H3c15, Poglut2, Lum, Csf1r, Septin10, Slc7a7, Gas2, Sec61g, H3c10, Pamr1, Slc16a2, Snrpf, Apol7b-ps1, Mns1, Sh2d1a, Ppm1j,
Slc4a4, Pdgfra, Ly49s4, Slc43a2, Capn6, Ly49s8, Ass1, Smc2, Ly86, Sgcg, Sesn3, Postn, Ifit3, Tacc3, Ankef1, Tgm2, Glyatl1, Nox4, Rab27a, Rgs18, Pikfyve, Heph, Rragc, Rbp1, Tnfsf13,
Lsm6, Bche, Bcl2a1, Pc, Tagln2, Dipk1a, LOC252890, Ucp1, Igg-2a, Cep55, Prxl2b, Polr3g, Ifi44l, Hexb, Ddc, Cenpk, Mmp9, RGD1564552, Tex30, Mospd2, Ndufa3, Slc22a1, Vegfb, Coxfa4l3, Cd244,
Tbk1, Tst, Asb3, Knstrn, Il18, Scd, Ptgds, Or51b4, Kif20b, Aim2, Acss3, C8b, Dse, Uqcrq, Gpm6b, Mastl, Atp6v1b2, Kif18b, Ctsa, Arl6ip1, Dapk2, Ctsc, Pdgfc, Tmem19, Slc35b4,
Pld4, Cxcl9, Nkg7, Slc22a23, Crls1, Mcpt10, Aldh1a7, Ndc80, Nusap1, Ap1s2, Cttnbp2, Cpt2, Pclaf, Rbp7, HIST1H1D, Cdc20, Epb41l3, Gen1, Slc7a8, Vps29, Elovl6, Insig1, Mfsd11,
Adgre1, Sypl2, Sh3bgrl, Cdk1, Gbp2, Ell3, Arsb, Manf, Serpine2, Klrk1, Rn28s, Ang, Dram2-ps1, Pigr, Hexa, Isg15, Cldn1, Galnt3, HIST1H2BC, Nuf2, Actg2, Uap1l1, Tm6sf1, Akr1b15, Abca15,
Hist1h3b, Slc15a1, Zfp287, Ppa2, Ccl21, Ndufb2, Ppa1, Hbb-bt, Mfap4, Akr1b1, Gpc3, Mgst2, Lpar4, Fasn, Lgmn, Atp6v1g3, Renbp, G2e3, Prps2, Ska3, Aqp11, Tpx2, Ddias, Cdkn3, Fkbp7,
Mdk, Vps26a, Ttpa, Cyba, Htatip2, Glod5, Slamf9, Dlgap5, Rnmt, Ung, Vstm2a, Mrpl42, Epsti1, Lrrc49, Ly6al, Akr1c8, Ccna2, Spc25, Ceacam4, Hao1, Rsl24d1, Nme4, Lcp2, Nckap1l, RT1-N2,
Dpp7, Casp1, Slc6a19, Ubd, Bub1, Pla2g7, Gabrb3, Aif1, Samd9, S100a4, Cklf, Tomm20, Cstb, Map2k6, Il10rb, Gpnmb, Bloc1s2, Comtd1, Prf1, S100b, Nat8f5, Cd86, F2, Htra1, Dbi,
Prkra, Rpp25, Cox8b, Akr1b10, Tcn2, H2az1, Tmem144, Utp23, Ankrd37, Ctsh, Tmem41b, Pon3, Mterf1, Psma3l, Hmmr, Inpp5f, Pygl, Or2n1l, Ces2g, Rpl22l2, Igsf10, Pttg1, Nudt5, Arhgap11a
